# Methylprednisolone succinate_SHP-77

Organism: Homo sapiens
Source: Harmonizome dataset Tahoe Therapeutics Tahoe 100M Perturbation Atlas
Set type: drug perturbation
Association: gene-drug perturbation associations by differential expression of gene following drug perturbation
Measurement: gene expression by RNA-seq

Methylprednisolone succinate perturbation in SHP-77 cell line (Tahoe Therapeutics)

Increased expression (100):
- PDE10A (phosphodiesterase 10A)
- HNRNPA2B1 (heterogeneous nuclear ribonucleoprotein A2/B1)
- TENM1 (teneurin transmembrane protein 1)
- NALF1 (NALCN channel auxiliary factor 1)
- SMOC1 (SPARC related modular calcium binding 1)
- HUWE1 (HECT, UBA and WWE domain containing E3 ubiquitin protein ligase 1)
- ROBO1 (roundabout guidance receptor 1)
- TRIO (trio Rho guanine nucleotide exchange factor)
- PDE4B (phosphodiesterase 4B)
- CACNA1D (calcium voltage-gated channel subunit alpha1 D)
- NKAIN2 (sodium/potassium transporting ATPase interacting 2)
- CENPF (centromere protein F)
- FAT1 (FAT atypical cadherin 1)
- KCND2 (potassium voltage-gated channel subfamily D member 2)
- TENT5A (terminal nucleotidyltransferase 5A)
- HSP90AB1 (heat shock protein 90 alpha family class B member 1)
- UBR5 (ubiquitin protein ligase E3 component n-recognin 5)
- PRKDC (protein kinase, DNA-activated, catalytic subunit)
- REV3L (REV3 like, DNA directed polymerase zeta catalytic subunit)
- PELI2 (pellino E3 ubiquitin protein ligase family member 2)
- JAZF1 (JAZF zinc finger 1)
- PSD3 (pleckstrin and Sec7 domain containing 3)
- PCM1 (pericentriolar material 1)
- RERE (arginine-glutamic acid dipeptide repeats)
- TOP2A (DNA topoisomerase II alpha)
- FGF14 (fibroblast growth factor 14)
- NCOR1 (nuclear receptor corepressor 1)
- CHD7 (chromodomain helicase DNA binding protein 7)
- CADM1 (cell adhesion molecule 1)
- SMC1A (structural maintenance of chromosomes 1A)
- MED13L (mediator complex subunit 13L)
- SPTBN1 (spectrin beta, non-erythrocytic 1)
- PCCA (propionyl-CoA carboxylase subunit alpha)
- CA8 (carbonic anhydrase 8 (inactive))
- SMYD3 (SET and MYND domain containing 3)
- DTNA (dystrobrevin alpha)
- GPC6 (glypican 6)
- HIVEP2 (HIVEP zinc finger 2)
- PCSK1 (proprotein convertase subtilisin/kexin type 1)
- NCAM1 (neural cell adhesion molecule 1)
- PPP6R3 (protein phosphatase 6 regulatory subunit 3)
- PUM1 (pumilio RNA binding family member 1)
- YWHAZ (tyrosine 3-monooxygenase/tryptophan 5-monooxygenase activation protein zeta)
- XRN2 (5'-3' exoribonuclease 2)
- MCL1 (MCL1 apoptosis regulator, BCL2 family member)
- NBAS (NBAS subunit of NRZ tethering complex)
- CHST11 (carbohydrate sulfotransferase 11)
- MACF1 (microtubule actin crosslinking factor 1)
- NUP58 (nucleoporin 58)
- PITPNM2 (phosphatidylinositol transfer protein membrane associated 2)
- ECT2 (epithelial cell transforming 2)
- PSME4 (proteasome activator subunit 4)
- DYRK1A (dual specificity tyrosine phosphorylation regulated kinase 1A)
- SFPQ (splicing factor proline and glutamine rich)
- NCKAP5 (NCK associated protein 5)
- MIS18BP1 (MIS18 binding protein 1)
- SNAP25 (synaptosome associated protein 25)
- JAM3 (junctional adhesion molecule 3)
- RAD51B (RAD51 paralog B)
- DIP2C (DIP2 acetate--CoA ligase C (putative))
- MYH9 (myosin heavy chain 9)
- BCLAF1 (BCL2 associated transcription factor 1)
- HNRNPU (heterogeneous nuclear ribonucleoprotein U)
- NRXN1 (neurexin 1)
- NEDD4L (NEDD4 like E3 ubiquitin protein ligase)
- NIPBL (NIPBL cohesin loading factor)
- RAD21 (RAD21 cohesin complex component)
- CCNY (cyclin Y)
- AUTS2 (activator of transcription and developmental regulator AUTS2)
- TOX (thymocyte selection associated high mobility group box)
- ESRRG (estrogen related receptor gamma)
- NRG1 (neuregulin 1)
- CDK5RAP2 (CDK5 regulatory subunit associated protein 2)
- DNAJC5 (DnaJ heat shock protein family (Hsp40) member C5)
- ADAM17 (ADAM metallopeptidase domain 17)
- FAF1 (Fas associated factor 1)
- LINGO2 (leucine rich repeat and Ig domain containing 2)
- MBNL1 (muscleblind like splicing regulator 1)
- YWHAE (tyrosine 3-monooxygenase/tryptophan 5-monooxygenase activation protein epsilon)
- LCOR (ligand dependent nuclear receptor corepressor)
- TUSC3 (tumor suppressor candidate 3)
- HMGB3 (high mobility group box 3)
- HSP90B1 (heat shock protein 90 beta family member 1)
- APLP2 (amyloid beta precursor like protein 2)
- PEG10 (paternally expressed 10)
- MARCHF6 (membrane associated ring-CH-type finger 6)
- ZMAT4 (zinc finger matrin-type 4)
- NFIA (nuclear factor I A)
- AFF1 (ALF transcription elongation factor 1)
- MBNL2 (muscleblind like splicing regulator 2)
- AOPEP (aminopeptidase O (putative))
- ADGRL3 (adhesion G protein-coupled receptor L3)
- CTNNA1 (catenin alpha 1)
- FNDC3A (fibronectin type III domain containing 3A)
- AKT3 (AKT serine/threonine kinase 3)
- TENT4A (terminal nucleotidyltransferase 4A)
- MATR3 (matrin 3)
- GPCPD1 (glycerophosphocholine phosphodiesterase 1)
- FOXJ3 (forkhead box J3)
- APP (amyloid beta precursor protein)

Decreased expression (100):
MT2A, FTL, STC1, IGFBP2, RPLP1, GAPDH, RPS3, RPS8, RPS6, RPS19, TMSB10, S100A9, DOCK5, RPS21, TPT1, RPL23, TMSB4X, RPL37A, GRIK1, RPL12, RPL26, RPS12, RPS16, RPL11, ENO1,
RPLP2, IGFBP5, RPL37, GNAS, PITPNC1, NDRG1, RPL38, SGIP1, LOC112694756, RPL32, MT1X, IFI6, UQCRB, ATP5F1E, RPL31, RPL35A, RPL36, RPS5, RPL19, RPS27A, RPL36A, RPL5, RPS14, RPL8, RPS17,
UBA52, RPS20, ADARB2, RPL7A, DGKD, RPS11, TUBB4B, RPS4X, SOX4, RPL35, RRBP1, ZCCHC2, B2M, ID1, RPS29, RIMS2, RPL34, AKAP12, CAMK1D, RPLP0, ST18, SCG2, RPL4, PSMA7, FTH1,
FOXC1, MAP2K5, RPL15, RPS10, FKBP3, RPL28, ACTG1, FGF9, ISG15, EIF1, RPS25, GABARAP, RPL17-C18orf32, COX6B1, KIF26B, TFF3, BACE2, GADD45A, PFN1, RACK1, HMGB1, EEF2, RPL30, RPS27, CHCHD2
